Organism: Homo sapiens
Source: Harmonizome dataset LINCS L1000 CMAP Signatures of Differentially Expressed Genes for Small Molecules
Set type: small molecule perturbation
Association: gene-small molecule associations by differential expression of gene following small molecule perturbation
Measurement: gene expression by L1000 assay

Increased expression (69):
- SPART (spartin)
- SFRP1 (secreted frizzled related protein 1)
- ABCB6 (ATP binding cassette subfamily B member 6 (LAN blood group))
- EMP3 (epithelial membrane protein 3 (MAM blood group))
- ADGRA3 (adhesion G protein-coupled receptor A3)
- TSPYL5 (TSPY like 5)
- LMO3 (LIM domain only 3)
- CALR (calreticulin)
- RHOBTB3 (Rho related BTB domain containing 3)
- PLPP2 (phospholipid phosphatase 2)
- ENO1 (enolase 1)
- DDX39A (DExD-box helicase 39A)
- NQO1 (NAD(P)H quinone dehydrogenase 1)
- PPIF (peptidylprolyl isomerase F)
- P2RX5 (purinergic receptor P2X 5)
- CELF2 (CUGBP Elav-like family member 2)
- GDF15 (growth differentiation factor 15)
- CA12 (carbonic anhydrase 12)
- HSP90AB1 (heat shock protein 90 alpha family class B member 1)
- EREG (epiregulin)
- SLC39A8 (solute carrier family 39 member 8)
- NPM3 (nucleophosmin/nucleoplasmin 3)
- SERPINA1 (serpin family A member 1)
- ETV1 (ETS variant transcription factor 1)
- NTRK2 (neurotrophic receptor tyrosine kinase 2)
- ASPH (aspartate beta-hydroxylase)
- EPHX1 (epoxide hydrolase 1)
- TNIK (TRAF2 and NCK interacting kinase)
- CDC25B (cell division cycle 25B)
- PCDH9 (protocadherin 9)
- PHGDH (phosphoglycerate dehydrogenase)
- PSD3 (pleckstrin and Sec7 domain containing 3)
- DDIT4 (DNA damage inducible transcript 4)
- DKC1 (dyskerin pseudouridine synthase 1)
- BST2 (bone marrow stromal cell antigen 2)
- PIR (pirin)
- LIMCH1 (LIM and calponin homology domains 1)
- AKR1C2 (aldo-keto reductase family 1 member C2)
- NOP16 (NOP16 nucleolar protein)
- XPOT (exportin for tRNA)
- IFI44L (interferon induced protein 44 like)
- AKR1C3 (aldo-keto reductase family 1 member C3)
- PSAT1 (phosphoserine aminotransferase 1)
- ASNS (asparagine synthetase (glutamine-hydrolyzing))
- NAP1L1 (nucleosome assembly protein 1 like 1)
- HSPD1 (heat shock protein family D (Hsp60) member 1)
- CDK7 (cyclin dependent kinase 7)
- CBR3 (carbonyl reductase 3)
- TLR4 (toll like receptor 4)
- PRR7 (proline rich 7, synaptic)
- PELO (pelota mRNA surveillance and ribosome rescue factor)
- CCP110 (centriolar coiled-coil protein 110)
- PTP4A1 (protein tyrosine phosphatase 4A1)
- AKR1B10 (aldo-keto reductase family 1 member B10)
- TIPARP (TCDD inducible poly(ADP-ribose) polymerase)
- FAH (fumarylacetoacetate hydrolase)
- CDK6 (cyclin dependent kinase 6)
- SLC3A2 (solute carrier family 3 member 2)
- AREG (amphiregulin)
- SFTPB (surfactant protein B)
- SHC1 (SHC adaptor protein 1)
- SELL (selectin L)
- CYP1B1 (cytochrome P450 family 1 subfamily B member 1)
- PYCR1 (pyrroline-5-carboxylate reductase 1)
- POSTN (periostin)
- MOCOS (molybdenum cofactor sulfurase)
- SLC7A11 (solute carrier family 7 member 11)
- 1060P11.3
- HMOX1 (heme oxygenase 1)

Decreased expression (112):
- MARCKS (myristoylated alanine rich protein kinase C substrate)
- SKP1 (S-phase kinase associated protein 1)
- APOD (apolipoprotein D)
- ACTN1 (actinin alpha 1)
- ILK (integrin linked kinase)
- DES (desmin)
- HNMT (histamine N-methyltransferase)
- SMARCE1 (SWI/SNF related BAF chromatin remodeling complex subunit E1)
- HSBP1 (heat shock factor binding protein 1)
- ERBB3 (erb-b2 receptor tyrosine kinase 3)
- FBLN1 (fibulin 1)
- BTG2 (BTG anti-proliferation factor 2)
- PEG10 (paternally expressed 10)
- KCNMA1 (potassium calcium-activated channel subfamily M alpha 1)
- ATF3 (activating transcription factor 3)
- HECA (HECA ribonucleoprotein granule regulator)
- BCAS1 (brain enriched myelin associated protein 1)
- GATA2 (GATA binding protein 2)
- RALB (RAS like proto-oncogene B)
- HERPUD1 (homocysteine inducible ER protein with ubiquitin like domain 1)
- ARHGAP29 (Rho GTPase activating protein 29)
- TBC1D1 (TBC1 domain family member 1)
- CKB (creatine kinase B)
- GAS1 (growth arrest specific 1)
- SPDEF (SAM pointed domain containing ETS transcription factor)
- BCL6 (BCL6 transcription repressor)
- CD24 (CD24 molecule)
- RPS4Y1 (ribosomal protein S4 Y-linked 1)
- RNF103 (ring finger protein 103)
- YPEL5 (yippee like 5)
- S100A4 (S100 calcium binding protein A4)
- MICAL2 (microtubule associated monooxygenase, calponin and LIM domain containing 2)
- POLR2L (RNA polymerase II, I and III subunit L)
- HSPB1 (heat shock protein family B (small) member 1)
- SESN1 (sestrin 1)
- LIMA1 (LIM domain and actin binding 1)
- TMSB15A (thymosin beta 15A)
- BIK (BCL2 interacting killer)
- GSN (gelsolin)
- PLBD1 (phospholipase B domain containing 1)
- NEDD9 (neural precursor cell expressed, developmentally down-regulated 9)
- TGFBR2 (transforming growth factor beta receptor 2)
- CAMK2N1 (calcium/calmodulin dependent protein kinase II inhibitor 1)
- PYGL (glycogen phosphorylase L)
- KDM5D (lysine demethylase 5D)
- EFHD1 (EF-hand domain family member D1)
- SLC38A2 (solute carrier family 38 member 2)
- DDX3Y (DEAD-box helicase 3 Y-linked)
- KLHDC2 (kelch domain containing 2)
- TSPAN4 (tetraspanin 4)
- INA (internexin neuronal intermediate filament protein alpha)
- KRT5 (keratin 5)
- CITED2 (Cbp/p300 interacting transactivator with ED-rich tail 2)
- FABP4 (fatty acid binding protein 4)
- IGKV4-1 (immunoglobulin kappa variable 4-1)
- NBR1 (NBR1 autophagy cargo receptor)
- S100P (S100 calcium binding protein P)
- EPAS1 (endothelial PAS domain protein 1)
- BLVRA (biliverdin reductase A)
- CNN1 (calponin 1)
- TSPAN13 (tetraspanin 13)
- MARCKSL1 (MARCKS like 1)
- VTCN1 (V-set domain containing T cell activation inhibitor 1)
- MYCL (MYCL proto-oncogene, bHLH transcription factor)
- PIK3R3 (phosphoinositide-3-kinase regulatory subunit 3)
- TXNIP (thioredoxin interacting protein)
- CRIP1 (cysteine rich protein 1)
- PBX1 (PBX homeobox 1)
- SERPINF1 (serpin family F member 1)
- KRT4 (keratin 4)
- ADIRF (adipogenesis regulatory factor)
- VPS28 (VPS28 subunit of ESCRT-I)
- EIF1AY (eukaryotic translation initiation factor 1A Y-linked)
- GRB7 (growth factor receptor bound protein 7)
- INHBB (inhibin subunit beta B)
- WDTC1 (WD and tetratricopeptide repeats 1)
- SERPINE1 (serpin family E member 1)
- SELENOP (selenoprotein P)
- GCHFR (GTP cyclohydrolase I feedback regulator)
- BASP1 (brain abundant membrane attached signal protein 1)
- TPM1 (tropomyosin 1)
- CSF2RB (colony stimulating factor 2 receptor subunit beta)
- TGFB3 (transforming growth factor beta 3)
- FXYD3 (FXYD domain containing ion transport regulator 3)
- XBP1 (X-box binding protein 1)
- CDC42EP3 (CDC42 effector protein 3)
- PINK1 (PTEN induced kinase 1)
- TSC22D3 (TSC22 domain family member 3)
- SCGB2A2 (secretoglobin family 2A member 2)
- JCHAIN (joining chain of multimeric IgA and IgM)
- MAFF (MAF bZIP transcription factor F)
- OBSL1 (obscurin like cytoskeletal adaptor 1)
- LRP10 (LDL receptor related protein 10)
- TPM2 (tropomyosin 2)
- S100A12 (S100 calcium binding protein A12)
- HEBP2 (heme binding protein 2)
- RCAN1 (regulator of calcineurin 1)
- FGFR3 (fibroblast growth factor receptor 3)
- ID4 (inhibitor of DNA binding 4)
- PRKCD (protein kinase C delta)
- TRPM4 (transient receptor potential cation channel subfamily M member 4)
- SMARCA1 (SNF2 related chromatin remodeling ATPase 1)
- GARRE1 (granule associated Rac and RHOG effector 1)
- PARVA (parvin alpha)
- RGCC (regulator of cell cycle)
- TMEM50A (transmembrane protein 50A)
- CCNG2 (cyclin G2)
- TUBA1A (tubulin alpha 1a)
- OSR2 (odd-skipped related transciption factor 2)
- SPON1 (spondin 1)
- IGKV3-20 (immunoglobulin kappa variable 3-20)
- BAMBI (BMP and activin membrane bound inhibitor)

Gene set: BRD-K44100512_KIN001-043_SKBR3_24_h_1.11_um
